Organism: Homo sapiens
Source: Harmonizome dataset LINCS L1000 CMAP CRISPR Knockout Consensus Signatures
Set type: gene perturbation
Association: gene-gene associations by differential expression of gene A following perturbation of gene B
Measurement: gene expression by L1000 assay

Increased expression (250):
CNPY3, CHP1, RB1, HACD3, NUSAP1, LTF, CSTA, GPX3, CSF2RB, TDO2, FCER1A, CLU, CLC, GCA, THAP11, MAP3K5, CHI3L1, MAP7, IL7, FGL2, PCLAF, GYG1, RPA3, WWTR1, LEPR,
IGFBP1, F12, SSR3, CIAPIN1, RLIG1, ADAMDEC1, SOD2, ORM1, CYTL1, CLEC4A, C1orf54, CRP, TYMS, HNRNPA3, DPYD, SKIC8, NUTF2, LEF1, EHHADH, CYP4F3, PPP1CB, LAMA4, EIF4G1, BANK1, IGSF6,
MPO, SNRPG, PCNA, RCBTB2, GABRE, EIF1AY, CSGALNACT1, UGT2B28, CEP68, ATP11B, HP, LPAR6, DEPP1, CLEC7A, MRPL12, SLC25A15, LITAF, PERP, ANKRD28, FGB, PRKAR2B, PPIB, SDC2, MMP9, IDH3A,
KDM5D, BCL11A, TMEM176A, NIBAN1, GATA2, SLC3A1, TUSC3, HMGN4, DNASE1L3, SUCLG1, TIMM9, ARG1, SLPI, APOA2, TIA1, TSPAN12, OPN3, CCNB1IP1, ESD, RSBN1, CPVL, SERPINF1, HMGB2, XK, PIGB,
PTPRK, CLGN, ACSL5, CRISP3, P2RY14, IL7R, RCAN2, AKR1B10, CBX6, CALD1, THSD7A, SCARB2, ACTG2, UBE2N, TIPRL, DHFR, SKAP2, DERA, PDE1A, PDE10A, MTARC1, ANXA4, TARBP1, SNHG32, CBFB,
CD302, APPBP2, FGF13, ITGA4, KCTD12, APMAP, RIOX2, SUB1, RPS4Y1, FGA, TPD52L1, MARCHF1, CD14, NUDT21, HDHD5, CES1, MECOM, TMOD3, HNRNPL, PRG2, IL13RA2, LGALS2, RAB13, KLHL23, UBR7,
PITX1, MANSC1, TCL1A, EFEMP1, PAK2, CCL19, KLHL9, CDC42SE1, LAMB1, GTF2I, BLNK, ATP5MJ, PRKACB, CFHR2, NQO1, MS4A3, CASP2, ANXA3, THOC7, FRS2, H2AZ2, ST6GAL1, EXOC5, CAV2, DPM3,
PCYOX1, SNCA, FLOT2, RGS5, SLC30A5, CCT4, CYP3A7, GUCY1A1, NID2, ACTN1, STON1, LILRA2, PDE3B, C5, CDO1, PPT1, ISL1, VAMP4, RBM8A, TGFBR2, MS4A4A, CYP2E1, FPR1, UGT2B4, IPO5,
FEM1B, ICE2, LYZ, UBL3, AP1S1, SNX1, SYNM, DNAAF2, CLEC10A, S100A8, GZMA, PRR7, CYFIP1, ERAP1, SMARCD3, TFR2, PIK3R4, AGTPBP1, CCL14, SERPINB1, HHEX, C4BPB, PIK3CB, PDIA3, GIMAP6,
NUP50, C2orf68, ADM, NELL1, CEACAM8, CST3, SAV1, PAPOLG, P2RY13, USP34, USP10, CHST15, EIF2S3, CFTR, TSC22D1, ALG5, CASP8, NDUFB6, RFX7, ACYP2, TMEM176B, TRMT1L, PPP1R2, UBE2L3, IKZF1

Decreased expression (249):
XIC, IFIT1, MX1, ISG15, IFI44L, EGR3, IFI44, MX2, OAS3, BIRC2, OAS1, IFIT3, PTN, COPS7A, OAS2, TFF1, IFI6, COLEC12, MGLL, TLCD3A, JPT1, FOLR1, EGR2, TACSTD2, EMX2,
NDNF, DHRS2, RSAD2, IRF7, PDGFD, TNNC1, TNFAIP6, TFF3, SIK1, ATF3, IFIT2, PMEPA1, KRT7, MT1X, ERBB4, MDK, PKD1P1, IGF1, IFI27, SYT1, GPR137B, IFI35, TUBB2A, SIRT3, TFPI2,
ABHD6, MT1E, BAMBI, MCL1, DNAJC12, DDX10, CADM1, PFKFB3, SLC30A1, THBS4, CXCL3, MYBPC1, TFAP2C, PLAUR, CALB1, AMPH, HERC6, CHAC1, DLK1, BEX1, MAST4, ACTA1, FEZ1, PPP1R15A, WIF1,
SERPINE1, SFTPA2, MXRA5, SLC6A14, PANX1, MAFB, TPSAB1, ABLIM1, SLC7A11, TP53I3, RAMP1, CIT, AGR2, MERTK, NPIPA1, MYL2, MUC16, PDZK1IP1, INHBA, NCOR2, IGFBP5, IRF9, KRT17, CAPG, DKK3,
RAB11FIP1, GPNMB, MAP4K4, CTSE, SPOCK1, NTRK2, CXCR4, SATB2, NR4A2, CAST, GRIA2, PDLIM5, COL11A1, THBS1, FBXL7, NDE1, THY1, CASP10, LY6E, CORO1C, AMIGO2, GLA, IER5, ADRB2, KDM6B,
OASL, INAVA, OGN, PDLIM2, NUP85, C2CD2, MT1H, FGFR1, AK4, ASRGL1, SFRP4, H2BC12, FOSL2, CEBPB, ACTN2, MN1, CDH2, TGFBR3, HOPX, SLC3A2, SASH1, IFIT5, WNK1, GPRC5A, CD9,
LPCAT1, TPBG, LHFPL6, DDA1, MED17, PRDX1, SCNN1A, MLPH, SCRIB, ISG20, NASP, MUC1, PHLDA1, MCOLN1, PNOC, GATA3, YTHDF1, CLIC5, KLHL41, GLIPR1, RFNG, SPATS2L, SYNE1, AHNAK, GOLT1B,
RRAS2, WWC1, CRABP2, STAT1, TAF1D, BHLHE41, KLF6, TSPAN1, NRIP3, KLF10, PPFIA1, TRPM4, FOSB, EMP1, TNNI2, EGFL6, SFTPB, NR4A1, HLA-C, SLC35F2, CREB3L1, CCP110, IRX5, LMO2, OLFML3,
RABAC1, FGF1, HLA-G, PELI1, RALA, TIMP2, TRIM44, RNASE1, SECTM1, CXCL14, MAST2, SELENOP, SLC4A4, PEG3, SLC6A8, FXYD3, DYRK1A, MT1G, CCNA1, BIN1, SERPINB2, SPON1, ING2, PLAAT4, CKM,
DLD, DKK2, VEGFD, SAMD9, RCAN1, CXCL2, NR4A3, CEBPG, MIR22HG, OXTR, IL1A, RFC5, PLAU, G3BP1, NBL1, BASP1, ATP5PD, EIF5A, MT1HL1, RHOBTB3, KRAS, COL5A2, MYOT, APLP2

Set: ACTR3
ARP3 actin-related protein 3 homolog (yeast). The specific function of this gene has not yet been determined; however, the protein it encodes is known to be a major constituent of the ARP2/3 complex. This complex is located at the cell surface and is essential to cell shape and motility through lamellipodial actin assembly and protrusion. Three transcript variants encoding two different isoforms have been found for this gene. [provided by RefSeq, Mar 2013] (NCBI Entrez Gene Database, 10096)
Link: https://ncbi.nlm.nih.gov/gene/10096
